# CRCGN015_MCF10A.TP53.M_24H:O19

Organism: Homo sapiens
Source: Harmonizome dataset Carcinogenome Chemical Perturbation Carcinogenicity Signatures
Set type: small molecule perturbation
Association: gene-small molecule perturbation associations by differential expression of gene following small molecule perturbation
Measurement: gene expression by L1000 assay

sulfallate 100.72 um perturbation at 24 h in MCF10A.TP53.M (Carcinogenome)

Increased expression (38):
SLC37A4 CDCA4 ALDOC TBX2 UGDH ACAA1 RMND1 WDR41 SPG21 P4HA1 SREK1IP1 C4BPB MRPL17 MBNL1 TUBA3C BAAT YTHDF1 DCPH1 SLC17A9 CREB1 ACSL5 RPS6KA1 VAMP8 SERPINA4 LGMN
POLR2H MRPL9 FBP1 TCFL5 NISCH STAC PEF1 AAAS PPP1R13L TBXT PIEZO2 PRPSAP2 CCNDBP1

Decreased expression (44):
- LDHD (lactate dehydrogenase D)
- PUF60 (poly(U) binding splicing factor 60)
- HMGCS1 (3-hydroxy-3-methylglutaryl-CoA synthase 1)
- TSPAN4 (tetraspanin 4)
- MSMO1 (methylsterol monooxygenase 1)
- ADI1 (acireductone dioxygenase 1)
- UBE3C (ubiquitin protein ligase E3C)
- EXOSC4 (exosome component 4)
- RPS5 (ribosomal protein S5)
- MTERF3 (mitochondrial transcription termination factor 3)
- LPGAT1 (lysophosphatidylglycerol acyltransferase 1)
- BCAP29 (B cell receptor associated protein 29)
- COX6C (cytochrome c oxidase subunit 6C)
- NDUFV1 (NADH:ubiquinone oxidoreductase core subunit V1)
- MACF1 (microtubule actin crosslinking factor 1)
- NCAPG2 (non-SMC condensin II complex subunit G2)
- BMAL1 (basic helix-loop-helix ARNT like 1)
- BASP1 (brain abundant membrane attached signal protein 1)
- SCRIB (scribble planar cell polarity protein)
- DUS4L (dihydrouridine synthase 4 like)
- TMEM267 (transmembrane protein 267)
- GIGYF2 (GRB10 interacting GYF protein 2)
- LSM8 (LSM8 homolog, U6 small nuclear RNA associated)
- ZMPSTE24 (zinc metallopeptidase STE24)
- PIK3C2B (phosphatidylinositol-4-phosphate 3-kinase catalytic subunit type 2 beta)
- PELI2 (pellino E3 ubiquitin protein ligase family member 2)
- GCC1 (GRIP and coiled-coil domain containing 1)
- IRX4 (iroquois homeobox 4)
- CBLL1 (Cbl proto-oncogene like 1)
- BACE1 (beta-secretase 1)
- SLC12A2 (solute carrier family 12 member 2)
- LPIN1 (lipin 1)
- DNAJC2 (DnaJ heat shock protein family (Hsp40) member C2)
- ZNHIT6 (zinc finger HIT-type containing 6)
- SLC39A4 (solute carrier family 39 member 4)
- WDR70 (WD repeat domain 70)
- COG5 (component of oligomeric golgi complex 5)
- WRN (WRN RecQ like helicase)
- IPO13 (importin 13)
- SEM1 (SEM1 26S proteasome subunit)
- RNF144A (ring finger protein 144A)
- DHCR7 (7-dehydrocholesterol reductase)
- INTS8 (integrator complex subunit 8)
- SERPINE1 (serpin family E member 1)
